# GSN siRNA 48 hrs GSE53668 mcf7:274

Organism: Homo sapiens
Source: Enrichr library MCF7 Perturbations from GEO
Set type: genes differentially expressed in MCF7 cells after a perturbation
Resource: http://www.ncbi.nlm.nih.gov/geo/

Up-regulated or higher (370):
HIGD2A, BLVRB, MRPL34, MPLKIP, GREB1, EDF1, FTL, SMIM15, RHOC, MRPL57, COX5B, TOMM7, MIR1244-3, DCPH1, MRPL3, PRKAG1, AMZ2, GLA, CLDN3, FBL, SF3B3, RPS27A, ERP29, LAMTOR5, MRPL15,
PFDN4, LAMA5, RBBP7, HDAC1, MRPS7, PPIB, TMEM138, KRT10, GPX4, SMS, ANXA9, MRPL53, SNRNP25, RNASEK, MDH1, UBB, CETN3, KYNU, PARD6B, THOC7, RCN2, TMEM230, MIF, UBL5, NRAS,
SEMA4C, RARS1, TMEM14B, CIAO2A, SNRPF, ESD, ANXA5, MRPL28, ASS1, TBCA, MRPL11, IMP3, IFITM2, TMEM14C, NSMCE1, ARPC1B, CAPZA1, PCBP1, RPL22L1, COX5A, IRS1, LAPTM4A, NDUFB5, RPS3, RPS25,
IER3, NDUFC1, NTAQ1, BASP1, ARMCX6, MZT2B, TUBD1, CEACAM6, GCSHP5, NOP10, HNRNPF, LDOC1, ECHS1, BEX3, SLC38A6, RPA3, GAS5, KARS1, ISOC2, MEST, ZWINT, NME1-NME2, ATP5MC3, EPCAM, RTL8C,
WDR54, HNRNPH3, H2BC12, OST4, AKR1C2, HNRNPC, LAMTOR1, CYTOR, NPC2, CUEDC2, LINC01003, SNAPIN, RNASEH2A, SRP14, RRAGA, WDR12, TMSB10, NDUFS5, PIR, PPIF, BOD1, PRDX4, ATP5F1E, LOC728825, GTF3C6,
DANCR, LAMTOR4, RPL36AL, PSMB3, CD24, C12orf57, CMC1, SNRPG, CKS1B, PSMD8, DDIT4, SRM, PSMB6, GTF2H2B, NEDD8, LSM5, MYDGF, ATP5IF1, GPI, ERH, NDUFA3, PHB1, MRPS24, SFN, ATXN7L3B,
CREG1, TUBA1A, BOLA3, RFC4, STOML2, SF3B5, APEX1, LINC00052, NDUFB2, PRDX5, GFRA1, MCM7, PRDX6, TMEM14A, FTH1, PSMB5, ARL6IP5, NACA4P, MAGOH, COX7A2L, SULF2, UBA52, SMARCD2, PFN1, DYNLL1,
GET1, TMEM167A, PDZD11, MTHFD1, ACTL6A, HOXC6, HINT1, MSMB, RPS26, CHCHD1, RPIA, POP5, HMGB3, PCMT1, SNRPB, COPS5, GINS1, MYL6, TM2D3, POTEKP, UBR7, MLLT11, HLA-A, ACADVL, LMNB1,
TMEM258, SLC25A6, GGCT, RPL36, RPS9, MRPL24, PPA1, ABRACL, CBX1, H2AZ1, MARCKSL1, OTUD6B-AS1, SSR2, DLST, ZNF593, NHERF1, DAD1, LSM2, TMEM205, MRPL9, SEC61G, MMADHC, DECR1, TDP2, TAF7,
LDHA, MZT2A, COPS9, HMGN3, NUP37, PRR11, ATP5PF, LOC100506847, H1-2, UNG, FABP5, NDUFA8, COX7C, MT1X, NDUFS8, HARS2, EEF1A2, YARS2, TMEM147, TRMT112, SNHG19, COPS6, TUBB, RPL7L1, MAGED1,
MTCH2, IMPDH2, COX14, UHRF1, VMA22, PSMA1, ACOT13, STARD3NL, ARPC3, PSMG1, NAA38, MRPS28, BAMBI, NHP2, TXN, RPS7, B2M, RAB13, SKA2, QARS, COMMD6, EIF3D, VDAC3, MT-CO3, H2AC6,
KRTCAP2, PTMAP5, FMC1, NICOL1, CHCHD2, S100A11, CISD1, MGST1, MT-ATP6, CCT3, H2BC9, HINT2, PARK7, TCEAL1, LGALS1, NAXE, SNHG6, FTH1P5, HNRNPA1L2, SNRPD2, DDX5, MTMR4, RNF5, MRPS21, HNRNPUL1,
SURF1, MT1HL1, SIVA1, RPS14P3, NAP1L1, HSD17B10, IRX3, ATP5ME, MRPL22, AMIGO2, SNRPD3, PKIB, RPL8, CHAC2, CLIC1, RAB6C, PFDN5, NIPSNAP3A, ARMCX1, CDK5, IER2, LTA4H, SNHG8, ODC1, GATD3,
CDT1, PPA2, SLC16A6, TAGLN2, EID1, PHB2, SPTSSA, SEC11A, ATP5PD, COX7B, MRPL33, CIB1, MXI1, EIF4A2, UBE2V2, NDUFS6, RAP2C, POLR2L, SERF2, ORC6, H2BC12L, ATRAID, EIF2A, DYNC2I2, ATP5MC1,
PPT1, PDCL3P4, TCEAL4, RAD51C, H2BC5, COX8A, SNRPE, PARP1, SERPINH1, LXN, METTL23, ANP32E, NDUFB6, DAZAP1, GABARAP, RPL4, NDUFA12, SUMO2, SNHG1, NDUFA1

Down-regulated or lower (230):
ACTB, ACTG1, ACTR2, AGR2, AGR3, AHR, AHSA1, ALDOA, ANP32B, ARPC2, ATOSA, ATP5MK, BAZ1A, BLOC1S2, BMI1, BOLA2, BRI3BP, BTBD1, BZW1, BZW2, CA2, CALM2, CAP1, CAPZB, CDC37,
CDH1, CDK2AP1, CDKN1A, CEBPB, CELSR2, CEP55, CFL1, CLTC, COX6C, CYP1B1, DDX21, DEK, DNAJA1, DSP, DYNLL2, DYNLT1, DYNLT3, EEF1A1, EIF2AK1, EIF2S1, EIF3A, EIF3CL, EIF3H, EIF5, EPS8,
ERRFI1, ESRP1, ETF1, FAM177A1, FMR1, FOXC1, FOXO3, GABARAPL2, GDF15, GDI2, GLO1, GNAS, GNG10, GNG5, GPRC5A, GSN, H4C3, HACD2, HAT1, HEBP1, HIF1A, HSP90AA1, HSP90AB1, HSPA1A, HSPA1B,
HSPB1, HSPD1, HSPE1, HSPH1, ID1, ID2, ID3, IDI1, IFI6, ISCU, ITGAV, ITGB1, JUP, KIF5B, KLF4, KRT18, KRT19, KTN1, LGALS3, LONRF2, LRRC47, MAP1LC3B, MAP7, MAPK6, MORF4L1,
MREG, MRPL32, MT-CO1, MT-CO2, MT-ND2, MT-ND3, MTHFD2, MYO5C, MYO6, MYOF, NBPF10, NBPF11, NBPF14, NBPF9, NCOA3, NDUFB11, NMD3, NME1, NQO1, NRCAM, NRIP1, PABPC3, PANK3, PAPSS2, PCNA,
PIK3R1, PPM1D, PPP1CC, PRMT6, PSMA4, PSMA6, PSMB7, PSMD1, PSMG2, PTP4A2, PTPRK, PTTG1IP, RAB31, RAB5A, RACGAP1, RAP1B, RBM25, RIOK3, RPL11, RPL13A, RPL13AP6, RPL22, RPL23A, RPL26, RPL27,
RPL30, RPL32, RPL34, RPL35, RPL41, RPL5, RPL6, RPLP0, RPN1, RPN2, RPS11, RPS12, RPS17, RPS18, RPS2, RPS29, RPS4X, RPS6, RPS6KB1, RTN4, RTRAF, S100A6, S100P, SAT1, SCAF8,
SDC4, SEM1, SEMA3C, SERINC1, SET, SETP4, SHCBP1, SLBP, SLC12A2, SLC25A3, SLC38A1, SLC38A2, SLC39A6, SLC6A14, SLIRP, SMIM14, SNRPA1, SPINT2, STARD7, STIP1, SUCLA2, SUCO, SYAP1, SYPL1, SYTL2,
TAX1BP3, TFF1, TIGAR, TMED8, TMEM64, TMSB4X, TNFRSF12A, TOMM20, TOMM6, TOP2A, TP53INP1, TPM4, TPR, TPT1, TSPAN13, TST, TUBA1B, TUBA1C, TUBB6, TXNDC5, UBE2K, UBQLN1, UGCG, USP1, VEZF1,
WDR45B, XBP1, YWHAB, YWHAZ, ZFAND2A

Study: GSE53668
